# Cysteamine (hydrochloride)_NCI-H460

Organism: Homo sapiens
Source: Harmonizome dataset Tahoe Therapeutics Tahoe 100M Perturbation Atlas
Set type: drug perturbation
Association: gene-drug perturbation associations by differential expression of gene following drug perturbation
Measurement: gene expression by RNA-seq

Cysteamine (hydrochloride) perturbation in NCI-H460 cell line (Tahoe Therapeutics)

Increased expression (100):
- RPS6 (ribosomal protein S6)
- COL5A2 (collagen type V alpha 2 chain)
- GDA (guanine deaminase)
- RPS12 (ribosomal protein S12)
- MCL1 (MCL1 apoptosis regulator, BCL2 family member)
- RPS3 (ribosomal protein S3)
- TPT1 (tumor protein, translationally-controlled 1)
- RPS8 (ribosomal protein S8)
- PDE10A (phosphodiesterase 10A)
- RPL37A (ribosomal protein L37a)
- RPL26 (ribosomal protein L26)
- CD109 (CD109 molecule)
- PITPNC1 (phosphatidylinositol transfer protein cytoplasmic 1)
- RPS2 (ribosomal protein S2)
- PDLIM5 (PDZ and LIM domain 5)
- TGFBI (transforming growth factor beta induced)
- EIF3A (eukaryotic translation initiation factor 3 subunit A)
- BASP1 (brain abundant membrane attached signal protein 1)
- RPL37 (ribosomal protein L37)
- LRRFIP1 (LRR binding FLII interacting protein 1)
- RPL27 (ribosomal protein L27)
- RASSF8 (Ras association domain family member 8)
- RPS19 (ribosomal protein S19)
- GRAMD1B (GRAM domain containing 1B)
- TM4SF1 (transmembrane 4 L six family member 1)
- KYNU (kynureninase)
- ADARB2 (adenosine deaminase RNA specific B2 (inactive))
- RPL12 (ribosomal protein L12)
- RPL11 (ribosomal protein L11)
- HLA-A (major histocompatibility complex, class I, A)
- PYGL (glycogen phosphorylase L)
- EEF2 (eukaryotic translation elongation factor 2)
- INHBA (inhibin subunit beta A)
- ABL2 (ABL proto-oncogene 2, non-receptor tyrosine kinase)
- MT2A (metallothionein 2A)
- ZEB2 (zinc finger E-box binding homeobox 2)
- TNFAIP3 (TNF alpha induced protein 3)
- COL4A5 (collagen type IV alpha 5 chain)
- RPS29 (ribosomal protein S29)
- RPS27 (ribosomal protein S27)
- BNIP3 (BCL2 interacting protein 3)
- NCOR2 (nuclear receptor corepressor 2)
- CTIF (cap binding complex dependent translation initiation factor)
- FNDC3A (fibronectin type III domain containing 3A)
- RPL36A (ribosomal protein L36a)
- ENO1 (enolase 1)
- TBXT (T-box transcription factor T)
- RPL36 (ribosomal protein L36)
- RPL28 (ribosomal protein L28)
- HERC4 (HECT and RLD domain containing E3 ubiquitin protein ligase 4)
- RPS13 (ribosomal protein S13)
- RPLP2 (ribosomal protein lateral stalk subunit P2)
- DGKD (diacylglycerol kinase delta)
- RPL3 (ribosomal protein L3)
- SMOC1 (SPARC related modular calcium binding 1)
- SPTBN1 (spectrin beta, non-erythrocytic 1)
- ZC3HAV1 (zinc finger CCCH-type containing, antiviral 1)
- PM20D1 (peptidase M20 domain containing 1)
- SAMD4A (sterile alpha motif domain containing 4A)
- LAMA5 (laminin subunit alpha 5)
- CD44 (CD44 molecule (IN blood group))
- FTH1 (ferritin heavy chain 1)
- RPS21 (ribosomal protein S21)
- DOCK5 (dedicator of cytokinesis 5)
- SH3KBP1 (SH3 domain containing kinase binding protein 1)
- NTN4 (netrin 4)
- SFTPA2 (surfactant protein A2)
- SRRM2 (serine/arginine repetitive matrix 2)
- HSPA8 (heat shock protein family A (Hsp70) member 8)
- HLA-B (major histocompatibility complex, class I, B)
- RPL35 (ribosomal protein L35)
- SLC25A6 (solute carrier family 25 member 6)
- RPL9 (ribosomal protein L9)
- ZNF638 (zinc finger protein 638)
- RPL13A (ribosomal protein L13a)
- OASL (2'-5'-oligoadenylate synthetase like)
- IMMP2L (inner mitochondrial membrane peptidase subunit 2)
- COL4A6 (collagen type IV alpha 6 chain)
- SVIL (supervillin)
- NPAS2 (neuronal PAS domain protein 2)
- RAD51B (RAD51 paralog B)
- SLK (STE20 like kinase)
- B2M (beta-2-microglobulin)
- CEP72 (centrosomal protein 72)
- WARS1 (tryptophanyl-tRNA synthetase 1)
- RPL8 (ribosomal protein L8)
- SQSTM1 (sequestosome 1)
- EZR (ezrin)
- RPS27A (ribosomal protein S27a)
- CTBP2 (C-terminal binding protein 2)
- RPS14 (ribosomal protein S14)
- MSN (moesin)
- RAB3B (RAB3B, member RAS oncogene family)
- RABGEF1 (RAB guanine nucleotide exchange factor 1)
- ERC2 (ELKS/RAB6-interacting/CAST family member 2)
- MGST1 (microsomal glutathione S-transferase 1)
- BMERB1 (bMERB domain containing 1)
- DYNC1H1 (dynein cytoplasmic 1 heavy chain 1)
- YBX3 (Y-box binding protein 3)
- MACF1 (microtubule actin crosslinking factor 1)

Decreased expression (100):
HSPA5 HSP90B1 NAMPT EFNA5 CXCL8 TFPI2 TMSB10 PDE4D VCL IGFBP3 HSP90AB1 NRCAM RBMS3 PLCB1 PDE3A NALF1 SEMA3A NEK7 FTL HSPD1 FNDC3B CALM1 LDHA TXNRD1 ASPH
RGS2 RPS24 ERRFI1 NCOA7 RBPJ ELL2 MORF4L2 TFPI MXI1 AP3B1 MFF PJA2 RTN4 TKT ITGB1 NUP58 WDR45B CANX MAP3K2 PDIA6 VDAC1 GPRC5A PLEKHA5 TM9SF3 SCD
RBM39 NPM1 PHLDA1 DST PRKD3 HILPDA PDIA3 RPL4 ERO1A WDFY2 SPOCK1 PDE4B OGA SLC16A6 YWHAZ PDE1C USP9X NFE2L2 GNGT1 SOD2 STARD4 DPYD SPAG9 KMT2E BIRC6
SLC25A36 TMEM123 RIOK3 CUL4B MDM2 KDM3A NDRG1 MATR3 PAPSS2 EPHA4 LMAN1 PHF21A CHD1L PCBP3 RTN1 CDK6 SBF2 GNAS ATP1B3 USP3 PRKN HELZ MARCHF6 CYP1B1 SERPINB2
